Organism: Homo sapiens
Source: Enrichr library L1000 Kinase and GPCR Perturbations
Set type: genes differentially expressed after knockdown, knockout, mutation or overexpression of the named gene
Resource: https://clue.io/

Up-regulated or higher (300):
CHRND, ULBP1, ALX3, APOBEC3F, PSPN, RPL18, MYF5, CCL25, SYT12, RPS18, ATP5F1D, GNAL, CPSF4, CHERP, GAA, MEGF8, CHRNG, IDUA, ZBTB22, PCDHA5, TTC38, ETV7, PIWIL2, MC1R, RAPSN,
ESRRA, ACOT11, DVL3, LOC440792, SLC13A2, MEF2D, NSG2, SLC25A13, PDCD6, CNIH1, SND1, RAB3GAP1, MSH3, TMEM74B, AGAP2, AGFG2, RUVBL1, CEP104, PSD, ATP6V1B1, GPLD1, ADARB1, RECQL5, ZNF205-AS1, PAX7,
RABGGTB, ELAC1, TAF1C, IFNA7, TRAP1, TLE1, WDR77, PLAAT2, SMARCA4, SMIM14, KLHL29, WHRN, TFIP11, PIGN, NOP14-AS1, URGCP, STX11, VPS13B, DKFZP434A062, RPUSD2, CAPN11, MYBBP1A, NIPBL, RSU1, VSX1,
CD2BP2, TUBA8, CYP7A1, TRMU, TRAF6, ART4, CCDC33, RPL34, PHLDA3, GRIK4, CRYBG2, NEUROG1, TRAF2, PARVA, WDR43, HNRNPDL, HNRNPF, HADHB, COX10, C22orf31, RARS1, LIM2, PDX1, POT1, FBXO38,
CYRIB, SRCAP, CDK5R1, MBL1P, IL2RG, TRMT1, PPIP5K1, CACNA1G, GRIK5, S1PR2, FMNL1, PRPF31, DEF6, GGTLC2, ECSIT, MRS2, KDM4A, RPLP0, SIX5, RPA4, KSR1, CAMK2G, INPP5E, NPC1, CLSTN3,
ANKRD46, ACHE, CACNA1B, PICK1, RPL21, LHX1, LOC729164, CHTOP, PLCH2, SRF, POU6F1, PHLDB1, RAC2, SLC15A1, PTCD1, TRIM21, IGHA1, RRP15, TTC12, METTL13, LDOC1, PCSK7, TRAPPC6A, COA4, FBXO46,
ATP6V0A2, LRRC8E, H3-4, DNAJC11, NR1H2, RPL32, MUC3B, RPL37, PDCD1, DDX49, AGK, UBE2D2, CLDN14, PRMT3, KIDINS220, GRTP1, ZMIZ2, NKIRAS2, POU4F2, IFNA6, KCNA6, FOXP3, MOGAT2, INTS9, RPS24,
NEURL1, MYT1, SEC22A, KDSR, LCMT2, ITPK1, CFAP410, RUNDC3A, NECTIN1, BRIX1, TRIM15, RPL7A, HEXA, PLXNA1, PNPLA2, COLQ, DDO, HSPA4, PDSS1, APOL6, ACAD10, TPT1, RPL24, CNOT4, EVX1,
RAB40A, CACNA1H, GSDMB, MAPK8IP3, HIF3A, PCCA, KANK1, NEUROG3, MEOX1, STMN3, H6PD, PDCD11, ZBTB43, SNAPC4, UTP25, LFNG, CMTR1, HCN2, AMBRA1, IGSF9B, RNF126, GARS1, DHX16, BCKDHA, RPL23A,
RPGRIP1, IVD, CELA2A, SP2, TOMM40, LOC100294145, SCN2B, SMAD3, DPYSL4, WRNIP1, MADD, IRGC, PAAF1, PDPK1, EEF2, RHOT2, STAT5A, TLE6, UBAP2L, VAV1, UBC, NUFIP1, SUPT7L, ANGEL2, MRPS18A,
PCDHGA11, SAFB2, RPLP1, PRMT8, CADM3, CYLD, VPS41, PSG11, RUNX2, DIO3, IARS1, SHARPIN, STK38, MRM1, DISC1, RPL14, PPP1R10, JPH2, FARS2, FH, LOC441204, AOC4P, PCBD1, EFNB1, INPP4A,
NFE2L1, ADAP1, HNRNPK, ZNF79, SNX29, CEP164, NYX, ATF7IP, CEMP1, LAMA1, CAMSAP1, TRIT1, TEX13A, KCND3, FASTKD4, ZBP1, GRIN2C, AFG2B, GPR162, RAB3GAP2, DAB1, CSNK1G1, SCT, GNAT1, SDK2

Down-regulated or lower (300):
ABCA12, ACR, ADAM20, ADGRE3, ADRB1, ADRB3, AKR1B1, ALDH8A1, ALDOAP2, ALOX12B, ANGPT4, ARK2N, ATAD5, ATF2, ATP11A, ATP2A1, ATP8A2, AURKA, BAZ2A, BET1L, BFSP1, BIRC5, BLVRA, BRCA1, BUB1,
C3orf36, CA5A, CACNB4, CACNG2, CALM2, CAMK4, CAPN10, CARD14, CASR, CATSPERG, CAV1, CBL, CBLB, CCDC85B, CCDC88A, CCL27, CCNK, CCNT2, CDH20, CDH9, CDKL1, CDKL2, CDV3, CENPN, CFAP74,
CHRNA6, CLDN11, CLTC, CNOT9, COL19A1, COPE, COX4I1, CPED1, CROCC, CTAG2, CTDSPL, CYLC1, CYP2A7P1, DGKQ, DHFR, DHRS7, DIAPH2-AS1, DIO2, DLGAP2, DOCK5, DOK4, DPF3, DRD4, DSCC1, EIF4G2,
ELK4, ELOVL6, EMSY, ENOPH1, EPHA5, EPS15L1, ERC2-IT1, ERCC6L, ERO1B, ETV3, EXO1, EXOSC1, F11R, F2RL3, FANCA, FANCC, FBXW4P1, FCN2, FFAR2, FGF16, FGF22, FGF3, FKBPL, FOXRED2, GABRA3,
GAS2L1, GLOD4, GNAS, GOLGA8G, GP6, GPD2, GPR22, GPR31, GPR45, GPR50, GPR75, GRIA3, GSTM1, GTF2A1, GTSE1, GUCY2F, H1-3, H2AC17, H2BC15, H2BC3, H3C1, H4C1, H4C4, H4C5, H4C6,
HCG4B, HGF, HIF1AN, HJURP, HLCS, HOXD12, HSPB1, HTR3B, HUS1, ICMT, IDI2-AS1, IGHG1, IL22RA1, INCENP, INHBC, ITGB1, ITGB5, ITSN2, KCNH1, KCNK15, KCNQ3, KCNS1, KHDC4, KLHL36, KLK13,
KRT23, KRT36, KRT37, KRT84, LILRP2, LIMD1, LMTK2, LOC100130331, LOC100287483, LOC100507164, LOC399904, LOC730227, LPAL2, LPGAT1, MAB21L4, MAP6D1, MCM10, MDM4, MELTF, MIR622, MKI67, MPL, MRE11, MRPL13, MRPS16,
MTERF4, MTHFR, MTMR8, MTNR1B, MTSS2, MYH15, NABP1, NCAPG, NDST3, NDUFAF5, NEIL3, NFATC1, NOL12, NOP10, NPY2R, NR2C2, NRF1, NRP2, NSFL1C, NUP160, OAZ3, OR10C1, OR1F2P, OR2H2, OR2S2,
OSGIN2, PADI4, PAPSS2, PARD6B, PAX1, PAX9, PCIF1, PCNX1, PDE11A, PDS5A, PEPD, PGAP6, PIK3C3, PKD1L1-AS1, PLA2G3, PLK4, POLDIP3, POLR2A, PPIA, PPP1R2C, PPT2, PRAMEF11, PRDM16, PRDM2, PRICKLE3,
PRR14L, PRR16, PRRG3, PSMC3IP, PSMD5, PTPRJ, RAB3IL1, RABL3, RAD51, RAD51AP1, RAG2, RASA3, RASGRF1, RASSF8, RBBP9, RGCC, RNF141, SARDH, SCCPDH, SCGB2A1, SCUBE3, SH3TC2, SLC11A1, SLC19A4P, SLC5A2,
SLC7A2, SMAD6, SMARCAL1, SMC4, SNX3, SOAT2, SOCS7, SP1, SPAG11B, SRSF7, SSX2IP, STK4, STMN1, STX2, SYDE1, TAAR3P, TAF9B, TBC1D29P, TBL1Y, TDRD1, TFDP3, THOC5, THRB, TLK1, TMEM214,
TNNI3K, TOM1L2, TRPC1, TRPC2, TSSK2, TTC22, TUBA1B, TUBA1C, TYRO3, UTP20, VAX2, VPS26C, VPS53, WTAP, XIAP, XYLB, ZC2HC1C, ZNF324B, ZNF343, ZNF460, ZNF549, ZNF614, ZNF770, ZSCAN12, ZSWIM1

Gene list: PRKCE knockdown 96h A549
